Set: CRCGN015_MCF10A.WT.HP_24H:G12
Species: Homo sapiens
Database: Harmonizome dataset Carcinogenome Chemical Perturbation Carcinogenicity Signatures
Description: n-nitrosopyrrolidine 11.67 um perturbation at 24 h in MCF10A.WT.HP (Carcinogenome)
Set type: small molecule perturbation
Association: gene-small molecule perturbation associations by differential expression of gene following small molecule perturbation
Measurement: gene expression by L1000 assay

Increased expression (16):
CXCL2, FGFR4, DYRK3, EPHB2, PDIA5, PNKP, TGFBR2, CEBPD, TBPL1, KLHL9, RPS6KA1, FPGS, GRB10, HDAC3, SLC25A13, GNA15

Decreased expression (14):
UFM1, CNDP2, POLR2I, CDC20, PIK3C2B, NSDHL, SNCA, GDF15, ELOVL1, TIMP1, KAT2B, PFN1, EPB42, ALAS2
